Gene set: CPC016 HEPG2 6H-sb 218078-10.0
Species: Homo sapiens
Database: Enrichr library LINCS L1000 Chem Pert
Set type: genes differentially expressed after treatment with a drug or compound
Resource: https://clue.io/

Up-regulated or higher (56):
ITGB3, STX1A, PLEKHA6, ATP2A3, PCDHGA11, NR2E3, GNL3L, CYFIP1, DDRGK1, KAZN, AKR1C3, PMP22, RAB3GAP1, ASMT, COLGALT2, PVR, DNTTIP2, HNRNPA3, PRPF18, EIF4B, EPS8, DPF2, CAST, EHMT1, GUF1,
ITGA10, RNF39, SCAMP4, FPGS, ADRA1A, NPBWR2, NPR1, DDB2, AAK1, DNAI2, UBQLN2, OAZ2, TCF12, GATA3, ERBIN, NR0B1, NAV2, EPHX2, NVL, CCDC91, NUPR1, PLEKHA5, RBMS1, KDM4B, IER3,
CCL5, ATXN7L1, NOX1, ST8SIA3, ABCA5, FAM234B

Down-regulated or lower (29):
- PSIP1 (PC4 and SRSF1 interacting protein 1)
- ERGIC3 (ERGIC and golgi 3)
- GRK4 (G protein-coupled receptor kinase 4)
- NPTN (neuroplastin)
- OGFOD1 (2-oxoglutarate and iron dependent oxygenase domain containing 1)
- SLC22A1 (solute carrier family 22 member 1)
- ICAM3 (intercellular adhesion molecule 3)
- ARID4B (AT-rich interaction domain 4B)
- ARHGAP28 (Rho GTPase activating protein 28)
- DR1 (down-regulator of transcription 1)
- CORO1A (coronin 1A)
- BBX (BBX high mobility group box domain containing)
- LAGE3 (L antigen family member 3)
- IGF1R (insulin like growth factor 1 receptor)
- KRT10 (keratin 10)
- PLXNA1 (plexin A1)
- RNH1 (ribonuclease/angiogenin inhibitor 1)
- ZNF586 (zinc finger protein 586)
- RNASEH2A (ribonuclease H2 subunit A)
- SOX11 (SRY-box transcription factor 11)
- BOP1 (BOP1 ribosomal biogenesis factor)
- CYLD (CYLD lysine 63 deubiquitinase)
- ADAMTS7 (ADAM metallopeptidase with thrombospondin type 1 motif 7)
- FLJ42627 (uncharacterized LOC645644)
- SLC3A2 (solute carrier family 3 member 2)
- RFPL2 (ret finger protein like 2)
- ASGR1 (asialoglycoprotein receptor 1)
- KLHL21 (kelch like family member 21)
- PLP1 (proteolipid protein 1)
